Silenced gene: DTD1
Species: Homo sapiens
Database: CM4AI KOLF21J CRISPRi Gene Perturbation Atlas, Harmonizome

Up-regulated genes (245):
CNOT8, KRT36, UBE2U, COPZ2, RWDD2B, TINCR, ASCL5, ACVRL1, GCC2, TERB2, SPATA31H1, CD93, LMNTD2, CLEC2B, MUC1, UBE2T, PXT1, KIF2C, PHF24, AP2M1, RHOA, RNF183, PRR18, APOBEC3H, GOLGA8K,
CH25H, DCAF11, IRF2BP2, LRCOL1, VAV1, NR2F6, ZSCAN5B, SPINK4, GP1BB, SLC36A2, GPR55, CPNE6, IP6K3, RWDD2A, CFP, FLYWCH1, PGA4, UPK1B, TBCA, SHROOM3, VPS53, GOLGA8Q, SPNS3, ALPG, MEIG1,
DHH, SLC30A8, GGT6, GPR37, APOL6, CTXND2, SLITRK1, PGAP6, DPH6, PGA5, PCDHGB5, PCDHA7, ACAA2, WSCD2, UPK3BL2, LYRM2, FOLH1, IL37, EMX2, VPS45, GLS2, PAX3, MAB21L2, EPHA10, H1-6,
METTL21C, WDR97, USP26, GLYATL1B, SLC5A7, DOT1L, RSPH3, CLXN, PCYT1B, FAM161B, KCNG1, NTSR2, A1BG, GOLGA6L7, F2, CA6, ACKR1, FBP2, VPREB3, IRX2, ITGAX, NPSR1, PRRX1, TNNI1, AHR,
GRP, PGR, PRM2, AGXT2, FAM9B, MTFR2, GBX2, FKBP11, GJA10, IER3, AQP9, AMPD1, ZNF648, MYOC, CFAP206, CD34, GPR20, ARL14EPL, RAB44, DGCR6L, CD8B2, RPEL1, SSTR5, ZSWIM6, DTYMK,
CPSF4L, TRIM31, GLRA3, DRC12, SCEL, SLC25A31, BTNL9, GATA3, TIMD4, EGR4, C2CD4D, TEX46, FGF21, PROZ, GALNT6, YIPF6, MTNR1B, NACA2, SDS, SBK3, CALML6, HDDC2, FKBP1B, HK3, ESYT3,
RPE65, KIF12, SMPDL3A, RAB40B, ARMH2, PAPOLB, GATA2, CTXN2, FOXC2, PGAM4, POU4F3, TUBA4B, DDT, SRR, LRG1, PDE6C, EQTN, FOLR3, ABCA4, SMARCD1, CEBPE, P2RX2, CHRM1, RHOXF2, FRZB,
ENOX2, H1-0, MRPL53, OTOS, CSF3R, HDAC7, NLRP5, OR14A2, SLC30A4, KLK3, OSBPL8, PRH2, PLIN1, PLPP4, PNMA6F, PCDHA5, ABCD2, CYSRT1, ZNF860, MAMDC4, FLVCR1, NINJ1, NPM2, RCOR3, RBM24,
ARMH4, OLAH, MYH8, CD19, TSKU, PHYHIPL, TRPC5OS, CCDC91, PLA2G5, TRPC5, XCL1, PCDHGB2, ABCB11, VCF1, C1QTNF1, SLC35D2, MRC1, IFI16, PON2, MS4A6E, SPMIP8, ALAS2, APBB1IP, DYDC2, MAS1,
THTPA, CHRD, LRRC25, RSPH4A, CD3D, CFAP126, COX8C, NFAM1, PTPRC, HAUS4, NR1I3, GPR26, DES, ZPBP, SIX2, BTN2A2, PF4V1, TMEM86A, LGALS7B, ARSA
